Organism: Rattus norvegicus
Source: Enrichr library TG GATES 2020
Set type: genes differentially expressed in rat or human cells and tissues after a compound
Resource: https://toxico.nibiohn.go.jp/english/

Genes (774):
Setd7, Rfc5, Cd276, Smim3, Acot3, Acsl3, Arhgef26, Riok2, Colec12, Il1rn, Rarb, Tube1, Kdm5b, Igfals, Kynu, Atad5, Palm2akap2, Abi3bp, Ca3, Tsr1, LOC100912449, Mrps18b, Lgals1, Dnajc9, Rfwd3,
Dlgap1, Pmvk, Tsx, Ugt2b1, Dnajb1, Sds, Nmral1, Pak1ip1, Lrat, Dctd, Fdps, Tmem86a, Nnmt, Tex30, Msi2, Zfp367, Emg1, Slc10a3, Ptrhd1, Ftsj3, Cdt1, Poc1a, Dbi, Rnf125, Nectin2,
Lynx1, Zfp518a, Dipk2a, Mat2a, Yars2, Pcdh18, Mbd3l1, Pabpn1, Dmxl1, Slc35e3, Slc1a2, Mrpl38, Trpc2, Stk4, Abcc2, Tut1, Slc25a32, Adh4, Idnk, Pusl1, Clec11a, Dclre1a, Steap3, Ugt2b7, Gm2a,
Sesn2, Cyp51, Cds2, Tmem97, Ldhd, Dynlt3, Ccnl2, Neu2, Mturn, Ppih, Chic1, Tnfrsf11b, Insig1, Cbx5, Jpt2, Pdp2, Serpinb1a, Ccno, Naa10, Otub2, E2f8, Helz2, Hacd1, Acss2, Exosc8,
Kxd1, Slc2a5, Reck, Igfbp3, Rpa1, Rbm39, Shcbp1, Sult1c2a, Mafb, Sox7, Pfas, Ooep, Ier5, Hat1, Lin9, Lbp, Cish, Slc25a44, Cdca7, Slc34a2, Rbl1, Irf2bp2, Anxa7, Ddc, Pex11a,
Rad1, Anxa1, Myo6, Recql5, Slco1a6, Pa2g4, Apmap, Ccl24, Nsd3, Sema4a, Nthl1, Stip1, Ifrd2, Scnn1a, Fzd1, Slc3a2, Trmt2a, Dgkd, Tma16, Ppp1r3b, Pola1, Aunip, LOC102555400, ZFP750, Lin54,
Fabp4, Fasn, Srsf4, Dapk1, Slc28a2, Blm, Slc16a12, Adamts7, Sgf29, Timm21, Cpt1a, Cacybp, Skil, Lgals2, Cyp2d4, Timm8a1, Gtf3a, Fdft1, Nhej1, Ppp2r5a, Ndufaf7, Caprin2, Eef1d, Cyp1a1, Fads1,
Apobec1, Inpp1, Acp3, Pcp4l1, Cdk2, Ubr7, Nup85, Phf6, Vrk1, Ints7, Pgp, Gpcpd1, Csrp1, Abhd10, Fam72a, Fzd4, Gas5, Mrpl49, Umps, Rpa2, Trmt1, Hexim1, Dscc1, Igfbp1, Xpo1,
Mms22l, Tmbim7, Psip1, Adamts9, Cd1d1, Dtymk, Tpm2, Orc6, Nup43, Usp1, Pafah1b3, Meis2, Akr1b15, Ankrd24, Chtf18, Nrip1, Rfc3, Cyp2j3, Cmip, Arsl, Gsta3, Lsm8, Evc, Srfbp1, Islr,
Loxl2, Gart, Mtrf1l, KIS2, Kntc1, Gse1, Mid1ip1, Zwint, Snrpa1, Gnl3, Ift70b, Pelo, Rgs2, Rfc2, Hnrnpu, Rab8b, Srpk1, Nfx1, Saxo6, Taf1d, Tp53inp1, Cxcl12, Haus6, Hnrnpa3, Cpne8,
Krt87, Plin2, Pole2, Isg20, Siva1, Sorl1, Acss3, Col6a3, P2ry2, Tagln, Rbbp8, Asf1b, Atad2, Wsb1, Epb41, Crat, Pno1, Mcm4, LOC501038, Timeless, Gpc3, H1f0, Lgsn, Acly, Ercc6l,
Gpatch4, Tat, Zwilch, Abhd1, Klrg1, Proser2, Plek2, Mnd1, Parp9, Pds5b, Rad51ap1, Hsp90ab1, Nab2, Zfp444, Dap, Chek2, Cmya5, Tubgcp2, Sfrp1, Ybx3, Nudcd2, Thnsl2, S1pr1, Cdh17, Tspyl4,
Spink1, Pxdc1, Crem, Herpud1, Nfkbiz, Mrto4, Stat3, Hsph1, Ano7, Gar1, Dek, Nol8, Rnf144a, Sass6, Slc6a6, Plxna4, Cyp4a1, Txnrd1, Ca5b, Gpld1, Pold1, Taf1, Rprm, Il6r, Melk,
Ablim1, Ipo5, Nup93, Dio1, Ubap2, Aldh1a7, Igtp, Nop58, Tubb5, Nop56, Gsr, Slc38a3, Dnmt1, Cep76, Fam184a, Il13ra2, Lrp3, Glyatl2, Fgf1, Mcm5, Dclre1b, Gstp3, Ifi27l2a, Dixdc1, Jun,
Zfp275, Snrpf, Exo1, Wee1, Rbfa, Slc39a10, Krt19, MCHM2, Ociad2, Ddias, Anapc2, Zranb3, Pabpc4, Fat4, Cmtm6, Tk1, Smad7, Nup205, Map4k4, LOC684841, Col5a1, Cenpn, Mmp14, Emp2, LOC100912031,
Mrpl12, Rab40b, Rps2-ps10, Atad3a, Gls2, Nup62, Mad2l1, Aen, Nucleolin, DYNLT1A, Ddb2, Inhbe, Sult1c3, Nup153, Hikeshi, Ddx42, Itga5, Tiparp, Zbtb5, Dyrk2, Uba7, Impdh2, Prcp, Mcm10, Prnp,
Stn1, Dtx3l, Nr3c1, Adm, Snrpa, Nid2, Nolc1, Prim1, Arrdc4, Nr1i3, Hes1, Spring1, Loxl1, Nufip2, Mcm3, Tfap4, Rcn3, Irs3, Anp32b, Hycc2, Chordc1, Gstp1, Dck, Fen1, Alas1,
Ncaph2, Fhl2, Cenpk, Ptgr1, Pter, Tmpo, Fabp5, Ncaph, Zfta, Rhob, Exph5, Inhba, Mrps2, Rnd3, Pcbp2, Spns2, Cchcr1, Aqp8, Nap1l1, Lamb1, C1h9orf40, Cmss1, Tcf21, Adsl, Phgdh,
Tnxb, Nif3l1, Donson, Bmpr2, Cacna1f, E2f1, Col13a1, Tyms, Cited2, Id2, Thrsp, Crispld2, Cstf3, Zfp207, Gstcd, Nasp, Znrd2, Zfand2a, Aimp2, Gpr68, Cyp1a2, Maff, Gldc, Fancb, E2f6,
Cryl1, IRGM1, Spag9, Ackr3, Gss, Ivd, Cenpq, Nek1, Arf2, Cct3, Sgk1, Zfp593, Hspa14, Cldn25, Slc22a8, Srxn1, Ndc1, Meis1, Zfp518b, Banp, Nqo1, Nr1d1, Ska1, Cdc45, Xrcc2,
Ifgga2l1, Aarsd1, Ezh2, Abcg8, Gadd45g, LOC102547700, Htatip2, Nsun2, Mdc1, Cdk14, Uhrf1, Sox4, Epha4, Topbp1, Plaat3, Prps1, Nxt1, Lig1, Yipf1, Nedd9, Mmp15, Mcm6, Rangrf, Otud4, Hpse,
Arpp19, Tnfrsf9, Filip1l, Ccne2, Chek1, Fads2, Ephx1, Nsdhl, Rpl18a, Lect2, Mcrip2, Ilf3, Acbd6, Mcm8, Cct7, Crip1, Gnmt, Abcb1a, Tnrc18, Cpe, Ncapd3, Nup155, Sqstm1, Spc25, Mdm2,
Slc26a1, Rcan1, Psma7, Mcm7, Pus1, Dctpp1, Clec4a1, Jund, Col1a1, Gins1, Pask, Aldh1a1, Psmc3ip, Pde4b, Lmnb2, Nrm, G6pc2, Fbn1, Synpo, Serpina6, Slc39a4, Ddhd1, Spon2, Mtmr7, Rb1,
Mis18a, Gins4, Tinagl1, Kif20b, Xtbd1, Cyp17a1, Abca8, Tra2a, LOC102557498, LOC100912093, Cct5, Tsc22d1, Bmf, Slc48a1, Pole, Crot, Trub1, Me3, Cpsf6, Dnm1l, Cyp2t1, Klhl42, Nop16, Extl1, Cep57,
Dzip3, Ip6k2, Gprasp2, Rcc2, Rbm48, Ugdh, Trim37, Apol9a, P2ry1, Naa16, Prdx6-ps2, Pold2, Shkbp1, Mga, Dab1, Spice1, Pnn, Pld1, Hpf1, Dusp1, Ipo4, Enpp5, Hnrnpa2b1, Gclm, Ptrh2,
Abcc3, Gtpbp4, Cyfip2, Fastkd2, Ctps1, Crebzf, Por, Cdca2, Marcks, Snrnp48, Rad18, Cavin3, Col6a2, Pdgfrb, Cct8, Npas2, Kif11, Fbxl5, Akr7a3, Atrn, Ripk4, Gne, Gtse1, Mgme1, Nup58,
Eef1b2, Ddx21, Oaf, Ccn2, Lsm2, Slc46a1, L3mbtl2, Ruvbl2, Cimap1b, Rrm1, Chaf1a, Bcl6b, Pabpc1l2a, Klf3, Fstl1, Bola3, Orc1, Slc25a25, Coq8a, Mybl1, Cep250, Creg1, Tfrc, Tgfb3, LOC100912002,
Smc2, Wasf1, Cstf2, Thop1, Lrpap1, Sbk1, Metap1d, Ahnak, Ccne1, Bcs1l, Paqr9, Ccl21, Nr1d2, Cdca5l1, Slc66a3, Dab2, Pmm1, Wdhd1, Kitlg, Ptprf, Zc3h8, Apol7a, Mix23, Dut, Atr,
Coq10a, Nrep, Gmnn, Ankrd50, Slbp, Zfp385a, Spa17, Ahsa1, Drgx, Naa40, Pla2g12a, Pithd1, Prim2, Ihh, Mboat1, Gpr19, Pmp22, Rgs5, CGCT, Fggy, Ccng1, Hirip3, H2AW, Taf4b, Slc17a3,
Ppara, Nop2, Ndufaf4, Lmnb1, Id3, Tcf19, Eif3g, Polr3g, Cdc42ep3, Apex1, S100a6, Id4, Cks1b, Stat2, Col5a2, Rad54l, Rrp12, Cd82, Mt2, Gclc, Mmd2, R3hdm2, C1qbp, Masp2, Pclaf,
Rfc4, Dcakd, Fbln5, Brca1, Ipo11, Mgst2, Myl9, Akap12, Paxbp1, Stac3, Ctf1, Pcna, Csrp2, Col1a2, Prkab1, Atg9a, Calml4, Akr1c1, Slc13a3, Ppp1r3d, GM14744, Cct6a, Dtl, Chaf1b

Gene list: 24hr disulfiram
